Organism: Homo sapiens
Source: Harmonizome dataset Tahoe Therapeutics Tahoe 100M Perturbation Atlas
Set type: drug perturbation
Association: gene-drug perturbation associations by differential expression of gene following drug perturbation
Measurement: gene expression by RNA-seq

Increased expression (100):
- GAPDH (glyceraldehyde-3-phosphate dehydrogenase)
- VIM (vimentin)
- IGFBP3 (insulin like growth factor binding protein 3)
- HILPDA (hypoxia inducible lipid droplet associated)
- CD44 (CD44 molecule (IN blood group))
- ZC3HAV1 (zinc finger CCCH-type containing, antiviral 1)
- LDHA (lactate dehydrogenase A)
- LMO7 (LIM domain 7)
- ANKRD28 (ankyrin repeat domain 28)
- MT2A (metallothionein 2A)
- AKAP13 (A-kinase anchoring protein 13)
- PTMA (prothymosin alpha)
- BASP1 (brain abundant membrane attached signal protein 1)
- PABPC1 (poly(A) binding protein cytoplasmic 1)
- ANKHD1 (ankyrin repeat and KH domain containing 1)
- B2M (beta-2-microglobulin)
- LRRFIP1 (LRR binding FLII interacting protein 1)
- HDAC9 (histone deacetylase 9)
- H3-3B (H3.3 histone B)
- TPX2 (TPX2 microtubule nucleation factor)
- FMNL2 (formin like 2)
- NAV2 (neuron navigator 2)
- PCCA (propionyl-CoA carboxylase subunit alpha)
- ABL1 (ABL proto-oncogene 1, non-receptor tyrosine kinase)
- ITGA2 (integrin subunit alpha 2)
- TAOK3 (TAO kinase 3)
- RAP1B (RAP1B, member of RAS oncogene family)
- PRPF40A (pre-mRNA processing factor 40A)
- SEMA3A (semaphorin 3A)
- RB1CC1 (RB1 inducible coiled-coil 1)
- PHF14 (PHD finger protein 14)
- KDM2A (lysine demethylase 2A)
- NFAT5 (nuclear factor of activated T cells 5)
- TMSB10 (thymosin beta 10)
- TTC17 (tetratricopeptide repeat domain 17)
- PCNX1 (pecanex 1)
- WSB1 (WD repeat and SOCS box containing 1)
- MAP2K5 (mitogen-activated protein kinase kinase 5)
- PDE4D (phosphodiesterase 4D)
- DSCAM (DS cell adhesion molecule)
- SYNE2 (spectrin repeat containing nuclear envelope protein 2)
- NUCKS1 (nuclear casein kinase and cyclin dependent kinase substrate 1)
- ESYT2 (extended synaptotagmin 2)
- TOP2A (DNA topoisomerase II alpha)
- RIGI (RNA sensor RIG-I)
- RBM39 (RNA binding motif protein 39)
- HERC4 (HECT and RLD domain containing E3 ubiquitin protein ligase 4)
- BBX (BBX high mobility group box domain containing)
- RPL15 (ribosomal protein L15)
- DNER (delta/notch like EGF repeat containing)
- KDM5A (lysine demethylase 5A)
- PBX3 (PBX homeobox 3)
- CALM1 (calmodulin 1)
- ATXN1 (ataxin 1)
- PHLDB2 (pleckstrin homology like domain family B member 2)
- CELF1 (CUGBP Elav-like family member 1)
- TRPC1 (transient receptor potential cation channel subfamily C member 1)
- MAP3K20 (mitogen-activated protein kinase kinase kinase 20)
- CENPF (centromere protein F)
- CEP57 (centrosomal protein 57)
- CALM2 (calmodulin 2)
- EFNA5 (ephrin A5)
- ARHGAP26 (Rho GTPase activating protein 26)
- PRG2 (proteoglycan 2, pro eosinophil major basic protein)
- SLMAP (sarcolemma associated protein)
- NAP1L1 (nucleosome assembly protein 1 like 1)
- R3HDM1 (R3H domain containing 1)
- TEAD1 (TEA domain transcription factor 1)
- ASAP1 (ArfGAP with SH3 domain, ankyrin repeat and PH domain 1)
- KIF5B (kinesin family member 5B)
- ATRN (attractin)
- AKAP9 (A-kinase anchoring protein 9)
- PAFAH1B1 (platelet activating factor acetylhydrolase 1b regulatory subunit 1)
- TIAM1 (TIAM Rac1 associated GEF 1)
- VPS13C (vacuolar protein sorting 13 homolog C)
- DNAJC1 (DnaJ heat shock protein family (Hsp40) member C1)
- SATB2 (SATB homeobox 2)
- ANLN (anillin, actin binding protein)
- UACA (uveal autoantigen with coiled-coil domains and ankyrin repeats)
- SEMA3C (semaphorin 3C)
- HNRNPC (heterogeneous nuclear ribonucleoprotein C)
- OXSR1 (oxidative stress responsive kinase 1)
- RPS25 (ribosomal protein S25)
- DEK (DEK proto-oncogene)
- RPS12 (ribosomal protein S12)
- DIAPH1 (diaphanous related formin 1)
- SRGAP1 (SLIT-ROBO Rho GTPase activating protein 1)
- CENPE (centromere protein E)
- SCAF11 (SR-related CTD associated factor 11)
- SLC25A37 (solute carrier family 25 member 37)
- FBXL17 (F-box and leucine rich repeat protein 17)
- ABL2 (ABL proto-oncogene 2, non-receptor tyrosine kinase)
- TBC1D5 (TBC1 domain family member 5)
- ARL15 (ARF like GTPase 15)
- PXDN (peroxidasin)
- S100A10 (S100 calcium binding protein A10)
- RPL8 (ribosomal protein L8)
- ATXN2 (ataxin 2)
- UBR5 (ubiquitin protein ligase E3 component n-recognin 5)
- IFIT2 (interferon induced protein with tetratricopeptide repeats 2)

Decreased expression (100):
- HSP90B1 (heat shock protein 90 beta family member 1)
- ERRFI1 (ERBB receptor feedback inhibitor 1)
- PLOD2 (procollagen-lysine,2-oxoglutarate 5-dioxygenase 2)
- SNX14 (sorting nexin 14)
- MYOF (myoferlin)
- PRR16 (proline rich 16)
- AHNAK (AHNAK nucleoprotein)
- NCOA6 (nuclear receptor coactivator 6)
- MTHFD1L (methylenetetrahydrofolate dehydrogenase (NADP+ dependent) 1 like)
- BIRC6 (baculoviral IAP repeat containing 6)
- RABGEF1 (RAB guanine nucleotide exchange factor 1)
- TPT1 (tumor protein, translationally-controlled 1)
- FUS (FUS DNA/RNA binding protein)
- EIF2S2 (eukaryotic translation initiation factor 2 subunit beta)
- IARS1 (isoleucyl-tRNA synthetase 1)
- P4HA1 (prolyl 4-hydroxylase subunit alpha 1)
- INTS6 (integrator complex subunit 6)
- ANO6 (anoctamin 6)
- PALM2AKAP2 (PALM2 and AKAP2 fusion)
- DENND1A (DENN domain containing 1A)
- FER (FER tyrosine kinase)
- LOC112694756 (uncharaterized LOC112694756)
- SEC31A (SEC31 homolog A, COPII component)
- EVI5 (ecotropic viral integration site 5)
- PCED1B (PC-esterase domain containing 1B)
- SLC38A2 (solute carrier family 38 member 2)
- SPDYA (speedy/RINGO cell cycle regulator family member A)
- WNK1 (WNK lysine deficient protein kinase 1)
- ZBTB20 (zinc finger and BTB domain containing 20)
- ZNF638 (zinc finger protein 638)
- PRELID2 (PRELI domain containing 2)
- P4HB (prolyl 4-hydroxylase subunit beta)
- AEBP2 (AE binding protein 2)
- RPL34 (ribosomal protein L34)
- PLEK2 (pleckstrin 2)
- ABR (ABR activator of RhoGEF and GTPase)
- TRIO (trio Rho guanine nucleotide exchange factor)
- ERC1 (ELKS/RAB6-interacting/CAST family member 1)
- FBXO11 (F-box protein 11)
- ANKRD11 (ankyrin repeat domain 11)
- SERPINE2 (serpin family E member 2)
- YWHAZ (tyrosine 3-monooxygenase/tryptophan 5-monooxygenase activation protein zeta)
- ITGA3 (integrin subunit alpha 3)
- DDX17 (DEAD-box helicase 17)
- NUP98 (nucleoporin 98 and 96 precursor)
- HSPA5 (heat shock protein family A (Hsp70) member 5)
- GBE1 (1,4-alpha-glucan branching enzyme 1)
- ABTB2 (ankyrin repeat and BTB domain containing 2)
- GOLGA3 (golgin A3)
- COLEC11 (collectin subfamily member 11)
- NR4A3 (nuclear receptor subfamily 4 group A member 3)
- DNAAF9 (dynein axonemal assembly factor 9)
- MSN (moesin)
- NUFIP2 (nuclear FMR1 interacting protein 2)
- GPC5 (glypican 5)
- TARS3 (threonyl-tRNA synthetase 3)
- GOLGA4 (golgin A4)
- COL5A1 (collagen type V alpha 1 chain)
- NABP1 (nucleic acid binding protein 1)
- RBPJ (recombination signal binding protein for immunoglobulin kappa J region)
- SEC24A (SEC24 homolog A, COPII component)
- SMIM44 (small integral membrane protein 44)
- TPM4 (tropomyosin 4)
- DTNB (dystrobrevin beta)
- CLASP1 (cytoplasmic linker associated protein 1)
- EGFR (epidermal growth factor receptor)
- EIF1 (eukaryotic translation initiation factor 1)
- INSIG2 (insulin induced gene 2)
- SLC60A2 (solute carrier family 60 member 2)
- ZBTB10 (zinc finger and BTB domain containing 10)
- EIF3A (eukaryotic translation initiation factor 3 subunit A)
- FBXL2 (F-box and leucine rich repeat protein 2)
- BNIP3L (BCL2 interacting protein 3 like)
- NRG1 (neuregulin 1)
- ZFYVE28 (zinc finger FYVE-type containing 28)
- CRIM1 (cysteine rich transmembrane BMP regulator 1)
- PMEPA1 (prostate transmembrane protein, androgen induced 1)
- THBS1 (thrombospondin 1)
- FTH1 (ferritin heavy chain 1)
- SHTN1 (shootin 1)
- PDIA4 (protein disulfide isomerase family A member 4)
- WDR36 (WD repeat domain 36)
- PSMD14 (proteasome 26S subunit, non-ATPase 14)
- EGLN1 (egl-9 family hypoxia inducible factor 1)
- ZFAND3 (zinc finger AN1-type containing 3)
- CLIP2 (CAP-Gly domain containing linker protein 2)
- CANX (calnexin)
- GLRX (glutaredoxin)
- PRRC1 (proline rich coiled-coil 1)
- SYAP1 (synapse associated protein 1)
- LYSMD3 (LysM domain containing 3)
- HNRNPA2B1 (heterogeneous nuclear ribonucleoprotein A2/B1)
- CTNNAL1 (catenin alpha like 1)
- RAI14 (retinoic acid induced 14)
- KLF7 (KLF transcription factor 7)
- STAU1 (staufen double-stranded RNA binding protein 1)
- ARID3B (AT-rich interaction domain 3B)
- TBL1XR1 (TBL1X/Y related 1)
- LDLR (low density lipoprotein receptor)
- ACTR3 (actin related protein 3)

Gene list: Ciclopirox_SW 1271
Ciclopirox perturbation in SW 1271 cell line (Tahoe Therapeutics)
